# CPC012 HCC515 6H-st056792-10.0

Organism: Homo sapiens
Source: Enrichr library LINCS L1000 Chem Pert
Set type: genes differentially expressed after treatment with a drug or compound
Resource: https://clue.io/

Up-regulated or higher (87):
- AASS (aminoadipate-semialdehyde synthase)
- ADCYAP1 (adenylate cyclase activating polypeptide 1)
- AGRN (agrin)
- AKAP8L (A-kinase anchoring protein 8 like)
- ALDH3A2 (aldehyde dehydrogenase 3 family member A2)
- AMZ2 (archaelysin family metallopeptidase 2)
- ANK1 (ankyrin 1)
- ANKRD36BP2 (ankyrin repeat domain 36B pseudogene 2)
- APEH (acylaminoacyl-peptide hydrolase)
- ARHGAP28 (Rho GTPase activating protein 28)
- ATG4B (autophagy related 4B cysteine peptidase)
- ATP2B2 (ATPase plasma membrane Ca2+ transporting 2)
- BBX (BBX high mobility group box domain containing)
- BSPRY (B-box and SPRY domain containing)
- C5 (complement C5)
- CA12 (carbonic anhydrase 12)
- CALM3 (calmodulin 3)
- CCHCR1 (coiled-coil alpha-helical rod protein 1)
- CCL25 (C-C motif chemokine ligand 25)
- CD44 (CD44 molecule (IN blood group))
- CDH3 (cadherin 3)
- CDK10 (cyclin dependent kinase 10)
- CEACAM7 (CEA cell adhesion molecule 7)
- CENPC (centromere protein C)
- CFH (complement factor H)
- CNMD (chondromodulin)
- CNNM3 (cyclin and CBS domain divalent metal cation transport mediator 3)
- CNTN1 (contactin 1)
- COL11A2 (collagen type XI alpha 2 chain)
- CORO1A (coronin 1A)
- CSHL1 (chorionic somatomammotropin hormone like 1)
- CYLD (CYLD lysine 63 deubiquitinase)
- CYP3A43 (cytochrome P450 family 3 subfamily A member 43)
- DCLK1 (doublecortin like kinase 1)
- DICER1 (dicer 1, ribonuclease III)
- DPM2 (dolichyl-phosphate mannosyltransferase subunit 2, regulatory)
- DTL (denticleless E3 ubiquitin protein ligase adapter)
- DVL1 (dishevelled segment polarity protein 1)
- ECEL1 (endothelin converting enzyme like 1)
- EDA (ectodysplasin A)
- EML3 (EMAP like 3)
- ERG (ETS transcription factor ERG)
- FNBP1 (formin binding protein 1)
- GTPBP1 (GTP binding protein 1)
- HEBP1 (heme binding protein 1)
- HFE (homeostatic iron regulator)
- HLF (HLF transcription factor, PAR bZIP family member)
- HLTF (helicase like transcription factor)
- HNF4G (hepatocyte nuclear factor 4 gamma)
- HSP90B1 (heat shock protein 90 beta family member 1)
- HSPH1 (heat shock protein family H (Hsp110) member 1)
- IGHM (immunoglobulin heavy constant mu)
- ITGA4 (integrin subunit alpha 4)
- ITGB3 (integrin subunit beta 3)
- KIF5B (kinesin family member 5B)
- KLHL21 (kelch like family member 21)
- KNL1 (kinetochore scaffold 1)
- KSR1 (kinase suppressor of ras 1)
- LAP3 (leucine aminopeptidase 3)
- MAGEB2 (MAGE family member B2)
- MELK (maternal embryonic leucine zipper kinase)
- MPIG6B (megakaryocyte and platelet inhibitory receptor G6b)
- NOTCH1 (notch receptor 1)
- NPEPL1 (aminopeptidase like 1)
- NQO2 (N-ribosyldihydronicotinamide:quinone dehydrogenase 2)
- NR0B2 (nuclear receptor subfamily 0 group B member 2)
- NREP (neuronal regeneration related protein)
- PHGDH (phosphoglycerate dehydrogenase)
- PKLR (pyruvate kinase L/R)
- POLD4 (DNA polymerase delta 4, accessory subunit)
- PRX (periaxin)
- PTK2B (protein tyrosine kinase 2 beta)
- PTMA (prothymosin alpha)
- PTN (pleiotrophin)
- REEP4 (receptor accessory protein 4)
- REG1CP (regenerating family member 1 gamma, pseudogene)
- RPA1 (replication protein A1)
- RREB1 (ras responsive element binding protein 1)
- SH3BP5 (SH3 domain binding protein 5)
- SOX11 (SRY-box transcription factor 11)
- STIMATE (STIM activating enhancer)
- UBE3B (ubiquitin protein ligase E3B)
- UTP14A (UTP14A small subunit processome component)
- VWA7 (von Willebrand factor A domain containing 7)
- XYLB (xylulokinase)
- YJU2 (YJU2 splicing factor homolog)
- ZNF586 (zinc finger protein 586)

Down-regulated or lower (78):
- ABCF2 (ATP binding cassette subfamily F member 2)
- ABCG1 (ATP binding cassette subfamily G member 1)
- ADAMTS7 (ADAM metallopeptidase with thrombospondin type 1 motif 7)
- ADCY9 (adenylate cyclase 9)
- AFM (afamin)
- AGPAT1 (1-acylglycerol-3-phosphate O-acyltransferase 1)
- AKR1C1 (aldo-keto reductase family 1 member C1)
- ALDH3B1 (aldehyde dehydrogenase 3 family member B1)
- ALDH7A1 (aldehyde dehydrogenase 7 family member A1)
- ALPL (alkaline phosphatase, biomineralization associated)
- AMACR (alpha-methylacyl-CoA racemase)
- ANK2 (ankyrin 2)
- APOOL (apolipoprotein O like)
- APRT (adenine phosphoribosyltransferase)
- ARHGAP25 (Rho GTPase activating protein 25)
- ARID3B (AT-rich interaction domain 3B)
- ARPC5 (actin related protein 2/3 complex subunit 5)
- ASMT (acetylserotonin O-methyltransferase)
- ATF4 (activating transcription factor 4)
- ATXN2L (ataxin 2 like)
- AUP1 (AUP1 lipid droplet regulating VLDL assembly factor)
- AVIL (advillin)
- BHLHE40 (basic helix-loop-helix family member e40)
- BLTP2 (bridge-like lipid transfer protein family member 2)
- BNIP3L (BCL2 interacting protein 3 like)
- CACNA1I (calcium voltage-gated channel subunit alpha1 I)
- CACNB1 (calcium voltage-gated channel auxiliary subunit beta 1)
- CADM4 (cell adhesion molecule 4)
- CALM1 (calmodulin 1)
- CALU (calumenin)
- CAPNS1 (calpain small subunit 1)
- CARMIL1 (capping protein regulator and myosin 1 linker 1)
- CASP10 (caspase 10)
- CCDC33 (coiled-coil domain containing 33)
- CCL5 (C-C motif chemokine ligand 5)
- CDC14B (cell division cycle 14B)
- CDKN2D (cyclin dependent kinase inhibitor 2D)
- CEP135 (centrosomal protein 135)
- COPS8 (COP9 signalosome subunit 8)
- CPNE6 (copine 6)
- DAXX (death domain associated protein)
- EFHD1 (EF-hand domain family member D1)
- EHMT1 (euchromatic histone lysine methyltransferase 1)
- ENPP1 (ectonucleotide pyrophosphatase/phosphodiesterase 1)
- EPB41L1 (erythrocyte membrane protein band 4.1 like 1)
- EYA2 (EYA transcriptional coactivator and phosphatase 2)
- FPR2 (formyl peptide receptor 2)
- GAPDH (glyceraldehyde-3-phosphate dehydrogenase)
- H2BC8 (H2B clustered histone 8)
- HCN2 (hyperpolarization activated cyclic nucleotide gated potassium and sodium channel 2)
- HDAC6 (histone deacetylase 6)
- HFE (homeostatic iron regulator)
- HHLA1 (HHLA1 neighbor of OC90)
- HLA-DRA (major histocompatibility complex, class II, DR alpha)
- IARS2 (isoleucyl-tRNA synthetase 2, mitochondrial)
- IL27RA (interleukin 27 receptor subunit alpha)
- IMPDH1 (inosine monophosphate dehydrogenase 1)
- IPO13 (importin 13)
- JMJD6 (jumonji domain containing 6, arginine demethylase and lysine hydroxylase)
- JMJD7 (jumonji domain containing 7)
- KCNK5 (potassium two pore domain channel subfamily K member 5)
- LPGAT1 (lysophosphatidylglycerol acyltransferase 1)
- LSR (lipolysis stimulated lipoprotein receptor)
- MFNG (MFNG O-fucosylpeptide 3-beta-N-acetylglucosaminyltransferase)
- MTCL1 (microtubule crosslinking factor 1)
- NPR2 (natriuretic peptide receptor 2)
- PCM1 (pericentriolar material 1)
- PHKB (phosphorylase kinase regulatory subunit beta)
- PLEKHH3 (pleckstrin homology, MyTH4 and FERM domain containing H3)
- PPFIBP2 (PPFIB scaffold protein 2)
- SKIC2 (SKI2 subunit of superkiller complex)
- SPAG7 (sperm associated antigen 7)
- STAT5B (signal transducer and activator of transcription 5B)
- TEAD3 (TEA domain transcription factor 3)
- TM4SF1 (transmembrane 4 L six family member 1)
- TMEM230 (transmembrane protein 230)
- XBP1 (X-box binding protein 1)
- ZSCAN16 (zinc finger and SCAN domain containing 16)
